ATF6B KO MOUSE GSE35651 CREEDSID GENE 2660 DOWN
Mus musculus (genes given as human orthologs), ChEA3 benchmark signatures

Content: genes that go down after a single transcription factor is knocked out, knocked down or overexpressed (GEO study)

Genes (186):
A4GNT AADAC ABCA12 ABCG2 ACBD7 ADAM18 AFM AGR3 ALB ALDH1A1 ALDOB AMBP AMN ANKLE1 ANO2 AQP12A ARHGEF39 ASPG ASPM ATF6B AURKC AZGP1 BAAT BAMBI BRCA1
CAPSL CCN3 CCNA1 CCNA2 CCNB1 CCNE2 CD320 CDC25C CDCA3 CDKN3 CDO1 CENPE CENPK CENPP CENPU CENPW CFTR CHEK1 CKAP2 CKAP2L CLDN2 CLHC1 COLEC10 CPN1 CRHBP
CRISP3 CTH CTHRC1 CTXN3 DCTD DDX43 DEPDC1 DLGAP5 DMRTA1 DNAI3 DPYD DSCC1 EFCAB11 EPHA6 ERCC6L ESCO2 F2 FABP2 FANCB FANCD2 FIGNL1 FZD9 GATA4 GPR6 GREB1
GREB1L GSTA3 GYS2 HAPLN4 HELLS HES3 HKDC1 HMGCS2 HMMR HSD17B13 HSD3B1 HSD3B2 KCNC1 KCNE2 KCNIP1 KIF11 KIF12 KIF15 KIF18A KIF20B KISS1 KNL1 KNSTRN LGR5 LRAT
LRR1 LRRIQ3 MAD2L1 MASTL MEP1A MIA MIS18BP1 MKI67 MMP7 MS4A5 MTTP MYL7 NAGS NCAPH NEIL3 NME4 NOX1 NR1I3 NR2E3 NTS NUPR1 NUSAP1 NXPE2 OAZ3 OIP5
ORC1 ORC5 OTC PARPBP PAX7 PBK PDGFB PDZD7 PIMREG PKDREJ PLG POF1B POLQ PRAP1 PRKG2 PRLR RAD51AP1 RAD54B REG3G RNF32 RPS6KA6 SAPCD2 SDS SHCBP1 SKA1
SKA3 SLC10A2 SLC12A2 SLC13A1 SLC17A4 SLC22A1 SLC25A42 SLC3A1 SLC51A SLCO1C1 SNHG5 SNTG1 SPAG5 SPC24 SPC25 SPTSSB SULT1A1 SYCE2 TAS1R3 TBCE TDRD12 TEKT1 TEX12 TFF2 TFPI2
TK1 TMED6 TMEM69 TMIGD1 TOP2A TPD52L1 TTC21A TTK UBASH3A UBQLN3 VSIG2
